# Imiquimod (hydrochloride)_HT-29

Organism: Homo sapiens
Source: Harmonizome dataset Tahoe Therapeutics Tahoe 100M Perturbation Atlas
Set type: drug perturbation
Association: gene-drug perturbation associations by differential expression of gene following drug perturbation
Measurement: gene expression by RNA-seq

Imiquimod (hydrochloride) perturbation in HT-29 cell line (Tahoe Therapeutics)

Increased expression (100):
- SMAD3 (SMAD family member 3)
- LYZ (lysozyme)
- SLC45A4 (solute carrier family 45 member 4)
- RAD21 (RAD21 cohesin complex component)
- LMO7 (LIM domain 7)
- RPL3 (ribosomal protein L3)
- RPL4 (ribosomal protein L4)
- ST3GAL1 (ST3 beta-galactoside alpha-2,3-sialyltransferase 1)
- NCKAP1 (NCK associated protein 1)
- MMP7 (matrix metallopeptidase 7)
- KRT18 (keratin 18)
- UGT1A6 (UDP glucuronosyltransferase family 1 member A6)
- TXNRD1 (thioredoxin reductase 1)
- EPS8L1 (EPS8 signaling adaptor L1)
- HSPA8 (heat shock protein family A (Hsp70) member 8)
- H1-0 (H1.0 linker histone)
- PLEC (plectin)
- KDM6A (lysine demethylase 6A)
- ABCC3 (ATP binding cassette subfamily C member 3)
- LAMB3 (laminin subunit beta 3)
- DHFR (dihydrofolate reductase)
- CD2AP (CD2 associated protein)
- PDZD8 (PDZ domain containing 8)
- SLMAP (sarcolemma associated protein)
- CAPRIN1 (cell cycle associated protein 1)
- EIF3H (eukaryotic translation initiation factor 3 subunit H)
- STK24 (serine/threonine kinase 24)
- CD164 (CD164 molecule)
- DST (dystonin)
- ARHGAP23 (Rho GTPase activating protein 23)
- AHNAK (AHNAK nucleoprotein)
- NUMA1 (nuclear mitotic apparatus protein 1)
- PICALM (phosphatidylinositol binding clathrin assembly protein)
- CRKL (CRK like proto-oncogene, adaptor protein)
- SULT2B1 (sulfotransferase family 2B member 1)
- EPCAM (epithelial cell adhesion molecule)
- SCD (stearoyl-CoA desaturase)
- PATL1 (PAT1 homolog 1, processing body mRNA decay factor)
- KIAA0232 (KIAA0232)
- MKI67 (marker of proliferation Ki-67)
- AFDN (afadin, adherens junction formation factor)
- SRSF6 (serine and arginine rich splicing factor 6)
- ARCN1 (archain 1 coat protein complex I subunit delta)
- HLA-E (major histocompatibility complex, class I, E)
- PTPRH (protein tyrosine phosphatase receptor type H)
- FOXO1 (forkhead box O1)
- ABCG1 (ATP binding cassette subfamily G member 1)
- MGLL (monoglyceride lipase)
- KBTBD2 (kelch repeat and BTB domain containing 2)
- U2AF2 (U2 small nuclear RNA auxiliary factor 2)
- PPARG (peroxisome proliferator activated receptor gamma)
- KPNA1 (karyopherin subunit alpha 1)
- SEMA4B (semaphorin 4B)
- STX3 (syntaxin 3)
- MYSM1 (Myb like, SWIRM and MPN domains 1)
- NIBAN2 (niban apoptosis regulator 2)
- VPS37B (VPS37B subunit of ESCRT-I)
- SMG1 (SMG1 nonsense mediated mRNA decay associated PI3K related kinase)
- GCLC (glutamate-cysteine ligase catalytic subunit)
- CD46 (CD46 molecule)
- SEPTIN9 (septin 9)
- STIP1 (stress induced phosphoprotein 1)
- IGF2R (insulin like growth factor 2 receptor)
- KLF13 (KLF transcription factor 13)
- RPL41 (ribosomal protein L41)
- DSPP (dentin sialophosphoprotein)
- KLF10 (KLF transcription factor 10)
- RESF1 (retroelement silencing factor 1)
- MICAL2 (microtubule associated monooxygenase, calponin and LIM domain containing 2)
- NTSR1 (neurotensin receptor 1)
- WWC1 (WW and C2 domain containing 1)
- ZFAND5 (zinc finger AN1-type containing 5)
- TET3 (tet methylcytosine dioxygenase 3)
- LUC7L2 (LUC7 like 2, pre-mRNA splicing factor)
- TC2N (tandem C2 domains, nuclear)
- PSMF1 (proteasome inhibitor subunit 1)
- FLNA (filamin A)
- CNOT12 (CCR4-NOT transcription complex subunit 12)
- H1-4 (H1.4 linker histone, cluster member)
- CORO1C (coronin 1C)
- HNRNPU (heterogeneous nuclear ribonucleoprotein U)
- RMND5A (required for meiotic nuclear division 5 homolog A)
- RAB1B (RAB1B, member RAS oncogene family)
- PTPN2 (protein tyrosine phosphatase non-receptor type 2)
- DDX3X (DEAD-box helicase 3 X-linked)
- GPAT3 (glycerol-3-phosphate acyltransferase 3)
- IQGAP1 (IQ motif containing GTPase activating protein 1)
- IFNGR1 (interferon gamma receptor 1)
- LAPTM4A (lysosomal protein transmembrane 4 alpha)
- HSPH1 (heat shock protein family H (Hsp110) member 1)
- BRWD3 (bromodomain and WD repeat domain containing 3)
- BZW1 (basic leucine zipper and W2 domains 1)
- PYGB (glycogen phosphorylase B)
- TJP2 (tight junction protein 2)
- ERRFI1 (ERBB receptor feedback inhibitor 1)
- HIVEP2 (HIVEP zinc finger 2)
- SLC30A1 (solute carrier family 30 member 1)
- ARHGAP29 (Rho GTPase activating protein 29)
- SERINC1 (serine incorporator 1)
- TGFA (transforming growth factor alpha)

Decreased expression (100):
GAPDH, HSP90B1, PABPC1, RPS6, TMSB10, EZR, FOSB, FTL, UBC, HSPA5, PTMA, TPT1, FNDC3B, RPL23, ANXA2, RPS3, RPLP1, ACTG1, P4HB, PDIA4, RPS19, PDIA3, FBXO32, EXT1, EGR1,
GOLGA4, JUN, GMDS, VMP1, NDRG1, B2M, RPS16, RPS8, PCBP2, S100A10, RPS27A, FTH1, ZSWIM6, ITPKC, SERPINA1, SAMD12, CALR, ENO1, EMP1, RPL28, SLC12A2, SEC31A, AREG, RPS25, ANKRD11,
RPLP2, RPS11, POTEF, PKM, FRY, RPS13, DNAJC3, GPRC5A, MORF4L2, TJP1, AKAP9, P4HA1, PTK2, RPS5, RPL19, KRT19, RPL9, LDHA, RPS21, BPTF, RPS12, VEGFA, HM13, RPS17, RPL37A,
TNFRSF10B, MYO1E, NSMCE2, RPL31, KMT2C, ZNF207, HSPA9, GARS1, ZNF292, CANX, LOC102724023, N4BP2L2, ERO1A, ZBTB20, KRT8, KRT20, SQSTM1, APLP2, CEMIP2, AKAP13, ARF4, RPL5, PELI1, WASF2, AGR2
